BRD-K46531780_Methyl benzethonium chloride_MCF7_6.0_h_10.0_um
Homo sapiens, Harmonizome dataset LINCS L1000 CMAP Signatures of Differentially Expressed Genes for Small Molecules

Set type: small molecule perturbation
Association: gene-small molecule associations by differential expression of gene following small molecule perturbation
Measurement: gene expression by L1000 assay

Increased expression (37):
- JUNB (JunB proto-oncogene, AP-1 transcription factor subunit)
- H2AC8 (H2A clustered histone 8)
- PSPH (phosphoserine phosphatase)
- IL11RA (interleukin 11 receptor subunit alpha)
- PTGS2 (prostaglandin-endoperoxide synthase 2)
- TMT1A (thiol methyltransferase 1A)
- RBP1 (retinol binding protein 1)
- EGR1 (early growth response 1)
- GHR (growth hormone receptor)
- FABP4 (fatty acid binding protein 4)
- NAXD (NAD(P)HX dehydratase)
- IER3 (immediate early response 3)
- LDLR (low density lipoprotein receptor)
- KLF2 (KLF transcription factor 2)
- HMGCS1 (3-hydroxy-3-methylglutaryl-CoA synthase 1)
- IL6 (interleukin 6)
- SCD (stearoyl-CoA desaturase)
- HES1 (hes family bHLH transcription factor 1)
- 1060P11.3
- PCGF2 (polycomb group ring finger 2)
- JAM2 (junctional adhesion molecule 2)
- EPCAM (epithelial cell adhesion molecule)
- SERINC5 (serine incorporator 5)
- GREM1 (gremlin 1, DAN family BMP antagonist)
- DHRS2 (dehydrogenase/reductase 2)
- TM4SF1 (transmembrane 4 L six family member 1)
- ATF3 (activating transcription factor 3)
- LEPR (leptin receptor)
- H2BC8 (H2B clustered histone 8)
- THBS2 (thrombospondin 2)
- MGP (matrix Gla protein)
- MAPKAPK5 (MAPK activated protein kinase 5)
- MYC (MYC proto-oncogene, bHLH transcription factor)
- HERPUD1 (homocysteine inducible ER protein with ubiquitin like domain 1)
- INSIG1 (insulin induced gene 1)
- DOK5 (docking protein 5)
- HMOX1 (heme oxygenase 1)

Decreased expression (21):
ATF5 CCL5 CD8A CXCL13 GNLY GTPBP8 GZMA GZMB H4C3 HOPX HSPA1A IDO1 IL2RB NETO2 NT5DC2 PTGDS SLC6A8 TATDN2 TFPI2 TMEM158 WASHC4
